Gene set: Benztropine (mesylate)_NCI-H661
Species: Homo sapiens
Database: Harmonizome dataset Tahoe Therapeutics Tahoe 100M Perturbation Atlas
Description: Benztropine (mesylate) perturbation in NCI-H661 cell line (Tahoe Therapeutics)
Set type: drug perturbation
Association: gene-drug perturbation associations by differential expression of gene following drug perturbation
Measurement: gene expression by RNA-seq

Increased expression (100):
PABPC1 TMSB4X HSP90AA1 HNRNPA2B1 HSP90AB1 TOP2A HSPD1 NPM1 NUCKS1 MKI67 PEG10 CENPF CKAP5 PUM1 PDGFC ATP5F1B PFN1 PTMA AHNAK ADAM9 HMGB2 ZNF292 PCLO PRKDC RYBP
RERE ARL6IP1 TPM3 YBX1 TM7SF3 NOP58 EIF4G2 RPS3 POLR2B PRPF8 DNAJC5 ELF2 EPRS1 HIF1A DSTN THBS1 EMP1 RPS6 EEF1A1 PTPN11 ACSL3 EIF2S3 RBM25 MKLN1 NFKBIA
CELF1 EIF4A2 PA2G4 TSC22D2 EEF2 CAP1 ANKRD11 HNRNPM SF3B1 GPBP1 HNRNPA1 CCN2 HNRNPU SF3B2 KMT2E GLO1 ZFR CDC73 DEK CLTC TMBIM6 PTP4A2 USP3 SIK3 NCKAP1
FER UBA2 G2E3 TPX2 ITGB1 ARID1B ANXA1 SERBP1 EIF4A1 BHLHE40 RDX NUP58 CCT5 TPR H2AZ2 CALR FUT8 RAD23B H1-0 ANXA5 CKAP2 SMG7 RPLP0 RPL23 RPL5

Decreased expression (100):
CTNNA2, CADM2, LRRC4C, ADGRL2, BACH2, CDH6, TMSB10, HSPA5, ZC3HAV1, SMG1, PARD3B, ERBB4, HCN1, ZEB2, RBM20, UACA, JMJD1C, CDH10, ANKRD12, ADGRV1, SAMD4A, TMTC2, IGF1R, TTC28, PLPP1,
WSB1, SMYD3, RIGI, KCTD16, RAD51B, CAMTA1, SNX6, BPTF, P4HA1, GULP1, ROBO1, ANK2, NEBL, TBL1X, PBX3, CUX1, USP25, TUT4, MBD5, SREBF2, B4GALT5, VPS13B, HS3ST5, USP34, RALGAPA1,
PRKRIP1, ARHGEF4, CTBP2, IARS1, USP53, PCDH9, IMMP2L, NXN, ADGRL3, TOX, SIPA1L3, PLEKHA5, CTNNA3, KDM3A, FLNB, INTS6, CHD1, RASAL2, SLC5A3, ARHGAP5, ZFP64, GSE1, MTCL1, SPAG9, FRYL,
CCDC138, SLC38A2, ZCCHC7, MRPS6, DENND5B, MAP3K7, TBCA, PGAP1, CDK13, SVIL, LRRN3, SORBS2, NFIA, NCOR1, THOC2, BMPR2, AGTPBP1, RCOR1, CDH19, ITGAV, CSMD3, DMD, LRCH3, KCNQ5, DLG1
